Gene set: Rhein
Species: Homo sapiens
Database: Enrichr library LINCS L1000 Chem Pert Consensus Sigs
Set type: genes differentially expressed after treatment with a drug or compound
Resource: https://maayanlab.cloud/sigcom-lincs/#/Download

Up-regulated or higher (242):
SCGB1D2 KHDRBS3 ACKR3 RANBP2 MRPS30 SS18L1 TFF3 GREM1 NNMT VPS72 COL6A1 CKS2 SERPINF1 MXRA5 USP22 RGS4 MMP2 RCAN2 HSD17B2 TXLNA GHR CD9 IGFBP6 GSTT1 PPFIBP2
LASP1 CEP55 ZMYM2 TCEA1 DAB2 KLHDC2 CXCL14 SIRT1 RAPGEF5 MED17 HOXA5 ZNF160 UBQLN2 CCN2 LPCAT1 ZNF721 CENPE LYPLA1 CTSK ARL6IP1 COL16A1 BMI1 CFI WEE1 RYBP
CCDC93 TTI2 ENC1 OLFML1 MCUR1 HMGCR UBE2C MID1 F12 MTUS1 HNRNPH2 CCNF ESR1 SLC20A1 ATP8B1 IFIT1 NDE1 NKX3-1 PDGFRA NEK2 PPP4R1 TOP2A PANX1 HTRA1 TCIM
ZNF395 RHOBTB3 C1S CCNA2 PRR11 FABP4 IRF9 HMGB2 COL11A1 ANGPTL2 ECM2 PTPRK HNRNPH1 SCGB2A2 ACTA2 FBXW12 EZR HBB TAF1D PLS3 PHKA1 SOWAHC FAM13B FERMT2 EMP2
NUAK1 YTHDF1 SFRP4 DACT1 SULF1 TENT4A SPINK1 TERF2IP KIF20A APOD LUM ADAM12 FZD2 SFN ASS1 ISLR NUP62 RGS16 THBS2 BCOR DSP TIMM9 GPRC5A LEPR PRRX1
ARG1 TUBB2A LUC7L3 TPBG PNN PCK1 ABCA8 COX7A1 COL3A1 SYBU SMARCB1 KRT14 FOXM1 PCOLCE CDC20 MARCKSL1 FBLN2 GPNMB BGN PMM2 CRKL CST6 ARID5B CPS1 DCN
MX2 GEM MX1 CRIP1 NRN1 FAP NRIP3 SQSTM1 SSPN KPNA2 FANCL CDCA4 DENND1B CEACAM5 C1R CCNB1 NUP50 POSTN HNRNPA1 ANO1 IPO13 ENO2 MGP KIF4A OGT
IL1R1 RNASE1 TOX COL1A1 ANKRD49 TAGLN KBTBD2 PDLIM1 JUP MAT2A NUP153 TYRP1 AGL KLF2 SIX2 IGFBP5 NOTCH2NLA ACD PTHLH THAP12 LBH ALDH3B2 RPA3 NAT1 SPARCL1
AZGP1 NET1 PIP HAUS2 NARF ZC3H11A IST1 KRAS CPE BUB3 RBPMS ZBTB20 CTCF SAR1A GALNT6 KCNS3 CUL3 TWIST1 PCM1 MFAP4 WDR6 NMU DHRS2 ASPM INSR
SCO2 SNAI2 ANK2 COL6A3 FLG TRIB2 ECT2 ATF5 NTRK2 MSH6 TSN IL13RA2 HCCS KRT17 HMGB3 CABIN1 SLC12A2

Down-regulated or lower (247):
LTA4H GREB1 SPOCK2 SLC9D1 ABCC10 EPS8L2 COL4A6 NRCAM CD151 NLRP2 MAL HLA-DPB1 FEZ1 STC1 WWTR1 PRKACB HMGA2 TNNC1 RAD23B PEA15 GNS GNAI2 STON1 SLC7A1 MYOF
ASRGL1 SSBP1 CDC37 TMEM158 MSRB2 COTL1 PTGS2 ANXA3 ALDH3B1 ID4 NADK SUCLG2 CALR PEG3 ADAM15 NTS L1CAM CRISP3 SH3YL1 SLC7A11 NME4 TSPYL5 PRDX6 S100A8 PF4
MFGE8 AKAP7 ASPH KRT7 ARPC1A SERPINE2 CYBA FAM216A ALDH3A2 SELENOW TGM2 SCARB1 HERPUD1 FUCA1 LSR SORD LRIG1 ANXA5 PCP4 PRKACA CXCL5 ARPC1B TNNT1 INPP1 KYAT3
GPX3 SLAMF7 HDDC2 SFRP1 YME1L1 PROCR CYB561 RGS10 TRIP6 SLC15A2 IRS2 RAC2 SIGMAR1 LDHB HADH HTATIP2 LPL CSGALNACT1 LCN2 FAM107A ALX1 POLR2I PLAC8 PGD LXN
PRKCB OPN3 IDO1 PLPP2 FADS2 BTBD2 NOTCH2 PRKAR2B POLR2L FTH1 SOX11 BNIP3 UCHL1 BASP1 MLF1 TFPI2 NRGN PDAP1 IRF8 MICAL2 FHOD3 NPDC1 HIP1 P4HB HLA-DMA
YBX3 IL2RB DDOST ETFA YKT6 HSD17B12 CYFIP2 TP53I3 KRT81 KYNU SNCA P2RX4 PPBP SLC1A4 SLC30A9 TALDO1 PDIA3 PTGER4 HLA-DRB1 SELL DES GALE FKBP11 SLC7A7 SSR3
PSMC3 IDH1 RXRA IQGAP1 ADGRG2 GAMT CD200 MUC16 CHST2 RBM47 FOLR1 SLPI P3H2 KRCC1 NPR1 MEST STAR COL4A2 COG5 UPK3B NID1 NMB MFSD1 CLDN16 S100A9
PHKB HLA-DMB TMED9 INPP5A SNX10 EML3 GANAB ERLIN1 DCTD PRMT1 GLRX DNASE2 SPON1 ITGA2B RPN2 LDOC1 SCRIB AKR1B10 SAMHD1 SERPINE1 RER1 TFRC SHC1 PDE9A ELAVL1
NDUFA3 IGFBP2 SIDT2 TSC22D1 EIF5A RGS2 NSG1 ALDH1A2 SLC4A4 PRTN3 CD14 S100A12 NT5DC2 AREG NELL2 ZFP36L1 ANXA6 PDLIM2 PFKP LEF1 EREG CLDN7 UBE2G2 IL1B MYO10
ASCC3 RIPK2 ITGB3 PROM1 IDH2 AZU1 DNPH1 AMIGO2 PRNP DDIT4 BEX3 PDIA5 HEY2 PSAP AKR1B1 SPINT2 BECN1 SERPINB2 BST2 GALNT3 RRAS SEMA3B
